Organism: Homo sapiens
Source: Enrichr library L1000 Kinase and GPCR Perturbations
Set type: genes differentially expressed after knockdown, knockout, mutation or overexpression of the named gene
Resource: https://clue.io/

Up-regulated or higher (300):
CYLC2, ETS1, GABRA6, MED18, DNPEP, DSTN, UTP6, CEP104, ITIH4, CYP26B1, TMCC1, SCAMP1, EBP, XRCC2, ZGPAT, ZNF8, PSMD13, CD47, SS18L2, ANGPTL3, MSL1, NUDT7, ANKH, PSMA2, TBX1,
RALGDS, ADAM22, VGLL3, VSX1, SERPINB8, RREB1, COL4A4, PRELP, PI4K2A, H4C8, WNT7A, LOC57399, GNL3LP1, HEBP1, PNPO, GRHPR, HSPBAP1, GEMIN6, RPL4, RASSF2, S1PR4, CAND2, SPN, RPS6KA6, ATN1,
FDFT1, ADORA1, ELOA2, TRA2B, DCAF1, ELOVL5, HDAC2, MBTD1, SPIB, PEX6, ZZZ3, ADCY8, SPOCK2, CYLD, SCAND2P, TRPC7, PNPLA3, NEMF, OGFRL1, STAB1, SPATA31F2P, AVPR1A, SLC19A4P, SPATA6, CEP41,
CHD7, FSTL3, LINC00312, LOC100093698, AKAP17A, GPR135, PCDHA2, PRCC, BACH2, IL10RB, ROBO3, CLSTN3, CFLAR, KRT35, TGIF1, GNB5, F7, TXLNA, GTF2E2, HCN2, LOC257152, MAS1, BBS9, ASB13, CSNK1G3,
HERC2P3, RGS7, UFM1, PRMT5, CD83, PPY2P, KDM4B, YKT6, COLEC10, PSG7, TPM3, EIF3M, LOC441601, FCF1, SLC50A1, EXT2, DMAC2L, SPANXC, GNAT2, CYP2U1, FSCN2, SPIDR, PKD2L2, OR11A1, KCNE5,
ABCC2, OLIG2, G3BP2, WRN, CACNA2D1, STXBP6, MRPS12, HOXD9, TMCC2, CHTOP, LOC100506935, ZFPL1, EMILIN2, KCNJ10, LPAL2, DSTYK, ETAA1, TRIM46, ASMT, HTR2C, CARS1, CIAO1, DUSP2, ARHGAP12, FAAP24,
DYRK4, COX6A2, MYLK3, RFX3, TUBGCP5, MAP6D1, SERPINB10, SNX27, FAM168B, RECQL5, RHBDF1, POM121L9P, KRT34, MTRF1L, CPT1A, COLQ, MED17, DRD3, GDNF, HNRNPDL, ZNF224, DIRAS2, LECT2, SLC38A10, OTUD4,
PITPNB, SUV39H2, DOCK10, ZNF143, METTL25B, IGF2BP2, LGMN, ATP1B4, C6orf62, QTGAL, CNPY2, MTSS2, CCHCR1, PRKCE, PABPC1, ITGA5, MAMLD1, SNRPN, DOP1A, LATS1, LHPP, LSM14A, BMP6, MTM1, HCG4,
ADAMTSL2, PCDHGC3, LRRC3, H2BC15, LMO7, PLCH1, HAO2, SCMH1, ATP5F1C, RAF1, FAM182B, ADISSP, UBFD1, SLC44A1, MVP, VPS8, SECISBP2L, JUNB, ASL, MMP24, BPNT2, IFI44L, MID1IP1, AKAP11, APEX2,
SPRED2, ANP32A-IT1, PLA2G1B, OR12D3, NCOA2, F2RL2, IDH3A, SLC35A5, PNP, DGUOK, NEK1, APAF1, ATF7IP, ARNT, GPR6, ENDOU, NCF4, PNRC1, NGF, SH3BP4, RPA2, PCDHGA1, NOL3, MMRN2, TTPA,
MPIG6B, SPAG4, KIF3A, ELAC1, SMARCA4, LIPA, TAF12, RNF13, SCNM1, POLM, CAVIN1, HPX, HNRNPM, KLHL12, KRT37, UBASH3A, BCAS2, MYC, MC5R, FMO3, ACTR6, SLC2A9, PRMT2, EBNA1BP2, WDR33,
ZMYM2, IGSF1, RBM34, ROS1, PHLPP1, EFNA2, ZNF248, PON1, PLG, RAB11FIP5, MBD5, BTG3, PAK2, RFX1, LOC100507164, NPVF, ATP5PF, RESF1, FARP1, NR2C2, ZNF430, RBM12B, HLA-C, EFCAB11, ALG3

Down-regulated or lower (300):
ACD, ACSL1, ACTB, ADAM20, ADAMTS7, ADCYAP1, AIF1, AIRE, AKAP1, ALG6, ALX3, ANKRD40, APP, AREL1, ARHGEF10L, ARL2BP, ATF5, ATOSB, ATP6V0D1, ATP8A1, BAIAP3, BCAP29, BFAR, BICC1, BTNL3,
BZW2, C10orf88, C14orf93, C5, CABP1, CACNA1H, CACNA1S, CACNG5, CAMK1, CAMK1G, CASQ2, CCDC9, CCL24, CD207, CD3E, CD40LG, CDIPT, CDK19, CDKL5, CELF3, CETN1, CHCHD3, CHRNA4, CIZ1, CLCN3,
CMTR1, CNGB1, COL5A3, CORO2A, CPNE7, CRHR2, CRMP1, CRYGB, CSN2, CST6, CSTF1, CYREN, DAGLA, DCC, DCPH1, DDAH1, DDX50, DEK, DEPDC5, DERA, DFFB, DLGAP2, DLX4, DLX6, DNAJC13,
DNAJC16, DPY19L1, DVL2, E2F6, ECHDC3, EGF, EHMT2, EIF1AY, EIF1B, ELF1, ERCC6L, ETFB, ETV4, ETV7, EXOC7, FAM13B, FAM89B, FANCE, FBXO3, FGD1, FHL5, FIG4, FLVCR2, GCNT4, GFOD2,
GHRHR, GMEB2, GNA11, GPAA1, GPR132, GPR153, GRIK3, GRIN2C, H3C12, HAND2, HAUS7, HDAC9, HECW1, HEYL, HLA-DQB2, HMGB3, HNF1A, HOXC11, IFNAR2, IGSF9B, IL33, IQCE, IQSEC2, IRAK3, ITPK1,
KCNH1, KIAA1661, KIF5C, KMO, KPNA6, KRTAP5-9, LAMTOR2, LAP3, LCE2B, LDOC1, LILRA5, LIMK1, LRRC14, LYL1, MAN1A2, MAPK13, MAPKAPK3, MDFIC, MED27, METRN, METTL3, MMUT, MRPS2, MSL3, MTARC1,
MTCH1, MUC8, NADK, NCKAP1, NCOR2, NELL1, NEUROD2, NHLRC2, NPAS2, NPC2, NPFF, NPHP4, NPPC, NSL1, NTRK2, NUP93, OGDHL, OR3A2, OR52A1, ORC5, OSER1, PAEP, PAGR1, PAK5, PALB2,
PAOX, PARM1, PARP1, PARP4, PARVB, PBX2, PIK3R2, PIP4K2C, PISD, PIWIL2, PKD2L1, PLCB1, PLXNA1, PLXNC1, POGLUT1, PPP1R17, PRCP, PRDM14, PRDM16, PRKAR1B, PROP1, PRR3, PSKH1, PSMD12, PSMD7,
PSMD9, PTPN1, PTPRN, PUS7, RAB6B, RANBP3, RAX, RCHY1, RDH5, REST, RETN, RIMS2, RITA1, RMI1, RNASET2, RND3, RPGRIP1L, RPH3A, RPL13P5, RPL7A, RRP1B, RRP9, RXRG, SARDH, SARS2,
SCGN, SCN2B, SCNN1G, SEMA4F, SETDB1, SF3B3, SH3BP1, SIGLEC7, SIK2, SLC11A2, SLC19A3, SLC22A13, SLC29A3, SLC35A1, SLC6A2, SNCB, SNRNP25, SNTA1, SORBS1, SOX14, SOX2, SPATA6L, SPG11, SPIN1, SPON1,
SRRT, SRSF3, SSBP3, SSTR3, STIM1, STX10, SVEP1, SYN1, TACC2, TAOK2, TBC1D30, TBPL1, TFAP4, TLK2, TMBIM4, TMEM147, TMEM151B, TMEM184B, TNFRSF4, TNFSF12, TNS4, TONSL, TOP3A, TOPBP1, TP53BP2,
TPCN1, TRHR, TSSK1B, TTC21B, TTC9, TUBD1, TWNK, UIMC1, UNC13A, USP32, UTP20, VAMP4, VPS13C, WDR55, WIZ, WRAP73, ZKSCAN3, ZMPSTE24, ZMYND11, ZNF212, ZNF702P, ZSCAN18, ZSCAN32, ZSCAN5A, ZWINT

Gene list: PXK knockdown 96h HT29
